Organism: Homo sapiens
Source: Harmonizome dataset Tahoe Therapeutics Tahoe 100M Perturbation Atlas
Set type: drug perturbation
Association: gene-drug perturbation associations by differential expression of gene following drug perturbation
Measurement: gene expression by RNA-seq

Increased expression (100):
FLNB NDRG1 PLEC FLNA LAMA5 GPRC5A CEMIP KRT6A PODXL TINAGL1 SLC6A6 SLCO4A1 NCOR2 HSPG2 MEGF6 EPHA2 TRIO RPL3 SH3BGRL3 ITGA3 LMNA ESYT2 LOC112694756 NIBAN2 EZR
NAV2 ZMIZ1 SMAD3 SLC2A1 TGM2 FSCN1 ADAMTS16 EMP1 ITGB4 TNIP1 MYH9 C1D EEF2 GRB10 ARFGAP1 ITPR3 MCL1 KDM7A BCL2L1 SH3PXD2A EFHD2 TMSB10 RASA3 NFATC2 TIMP3
ARHGAP23 GNPDA1 PHLDB2 CAPN2 CEP250 PLXNB2 GUK1 TUBB RALGDS PTPRF NECTIN1 SDHA HSD17B2 ANXA11 ST3GAL6 HERC3 BLCAP CELSR1 DOCK5 AMOTL1 CD9 PCDH1 TBC1D2 RACK1 CMIP
SLC35F3 ZNF185 GRK5 SCD EHBP1L1 SEMA4B PFKP KCNMA1 PLEKHG5 COL17A1 RPS4X CD59 SLC45A4 CALR LOXL2 GANAB CPOX ASAP2 ETS1 PPP1R18 PFKFB4 PEAR1 OGT CD47 KCNK1

Decreased expression (100):
CD55, DPYD, MYOF, ASPH, CLU, HSP90B1, MBNL1, CANX, PDLIM5, LMO7, PDE4D, RIGI, ZC3HAV1, GAPDH, SAMD9, RPS2, EIF4G2, TMSB4X, STAU1, CUL4B, STAT1, DST, NIPBL, ATP1B1, RPS6,
NAMPT, ALCAM, FNDC3B, CAV1, INTS6, TPT1, HSP90AA1, ARL6IP1, IFIT3, NAP1L1, SLC38A2, IL1RAPL1, NUCKS1, SULF1, POTEF, ITGA2, RPS21, HSPA5, VCL, RASAL2, JMJD1C, NFAT5, HERC4, HMGA2, CSE1L,
BRIP1, IFIT2, RABGAP1L, CDK6, B2M, MACF1, ZSWIM6, ANKHD1, NPM1, ASH1L, FNDC3A, RBM39, YWHAB, RPS24, COPB1, CDK13, ZNFX1, SEC31A, ARHGAP29, KLF5, KTN1, KMT2E, GNB1, YWHAZ, SPAG9,
TAF1D, TAX1BP1, TOP2A, NEK7, PARP14, TXNIP, LARS1, RLF, APLP2, IFI44, TXNRD1, PLS3, PRKDC, BZW1, ASXL1, ACTR2, IL6ST, ARFGEF2, MTAP, SEMA3C, ERC2, CLTC, HSPH1, FN1, IQGAP1

Gene list: Fluvoxamine_Hs 766T
Fluvoxamine perturbation in Hs 766T cell line (Tahoe Therapeutics)
